Gene list: All-Trans Pan-Rar Antagonist Evi1 GSE123255 1
Species: Mus musculus
Database: Enrichr library RNAseq Automatic GEO Signatures Mouse
Study: GSE123255
Set type: genes differentially expressed between conditions of a GEO RNA-seq study

Up-regulated or higher (250):
Cybb, Rap1gap2, Zfp36l1, Ikbke, Il33, Nes, Naa35, Dhrs9, Castor2, Golm1, Myh14, Sdc3, Vegfa, St6gal1, Tgfbr2, Clec5a, Plk2, Mgst1, Fam20a, Arhgef3, Card11, Naip1, Bmf, Mocos, Rab20,
Etv5, Hic1, Mpeg1, Gimap5, Trib1, B4galt6, Itsn1, Xdh, Prss34, Gsr, Sc5d, Pag1, Plekha6, Gimap6, Prkcd, Vsir, Hsd11b1, P2rx7, Ecm1, Marco, Crlf1, Arl4c, Sgsm1, Irf5, Ednrb,
Arg1, Clec7a, Ninj1, Eeig2, Dlk1, Kif1b, Kcnc3, Sorcs2, Il1rn, Plppr3, Clec10a, Vdr, Osgin1, Hilpda, Apoo-ps, Idh1, Hacd4, P2rx1, Klk9, Cdkn1c, Slfn2, Foxs1, Cd300a, Saxo6, Smad3,
Gapt, Abcg1, Rap1b, Cd38, Fcgr3, Atp1a3, Mgam, Agpat5, Fn1, Phlda1, Ncf1, Napsa, Alas1, Cass4, Prune1, Tmem119, Cxcl14, Ppbp, Mindy1, Bkgd, C130050O18Rik, Ezr, Slc11a1, Plpp3, Spsb4,
Gm14296, Pram1, Aifm2, Cxcl3, Csn3, Tgm2, Arl11, Paqr7, Ocm, Col4a2, Scd2, Zbp1, Abcc3, Hpcal1, Retreg1, Iqgap3, Gpr55, Asb2, Lbr, H2-Q10, Phyh, Samhd1, Mgl2, Gimap4, Septin5,
Gtf2ird2, Il1r2, Palm, Cyp26b1, Sema4c, Mbp, Nfkbia, Arhgef11, Mlxipl, Smug1, Rarb, Neurl3, Pgd, Dio2, Rhbdl3, Fmnl2, Ackr3, Dhrs3, Hck, Pde12, Rhou, Cdc42ep2, Lipa, Treml6, Serpine1,
Gda, Tgfb3, C5ar1, St3gal1, Cyp26a1, Col4a1, Snx18, Glul, Il22ra2, Siglece, Cgnl1, Tmem176b, Kcnip3, Baiap2, Rbpms, Cyp26c1, Nrip1, Chst15, Irak2, Srebf1, Pkd1l2, Acss2, A530064D06RIK, Prtn3, Camkk1,
Tuba1a, Gvin2, Cxcl2, Trim29, Trem1, Mras, Pdcd4, Ccdc80, Abtb2, Serpinb9g, Gvin1, Eeig1, Arsa, Fam117a, Ehd1, Clca1, Ifngr1, Tubb6, Mmp9, Cp, Snai3, Bhlhe40, Ltbp3, Smpdl3a, Lif, Lifr,
Ptgs1, Irf1, Ppp2r5a, Cd200r1, Ighm, Ncmap, Adgre5, Dock7, Plcl2, Tsc22d1, Mafb, Lpcat3, Sdc1, Erc2, Chga, Fcgr4, Gimap7, Fmo5, P2rx4, Coxfa4l3, Fam234b, Prkcb, Ube2ql1, Scd1, Dusp6,
Plin2, Pim1, Acp5, Gas7, Slfn1, Ccl6, Slc2a3, Serpine2, Tbxas1, Tmem273, Acaca, Fam20c, Pml, Lgalsl, Irf8, AI464131, G0s2, Mgll, Rai14, Tmem51, Themis2, Rnf183, Dtx4, Tbc1d8

Down-regulated or lower (250):
Abca2 Abcc8 Abhd5 Adam8 Adgrg1 Adgrg3 Adora3 Adpgk Adsl Aen Prg3 Akr1c18 Als2 Ampd2 Angptl2 Ankrd13b Ano10 Anxa9 Arhgap26 Arhgef28 Ass1 Atp1b1 Atp8b4 Avil B3gnt5
B3gnt8 B4galnt4 Baiap3 BC021767 BC100530 Bcl2 Bex6 Bhlha15 Bsn Btla Btnl9 C2cd5 C3 Cadm1 Capn5 Cbr2 Cbx4 Ccdc137 Cd44 Cd59b Cd74 Cdh1 Cdk18 Cebpa Celsr1
Cgn Chac1 Clec4e Clec4n Cnr2 Cntnap1 Col18a1 Cpa3 Cpne2 Cpne7 Csf1 Csf2rb2 Cst7 Ctnnal1 Ctsg Cxcr4 Cyfip2 Dapp1 Dgat2 Dglucy Dmkn Dok7 Ear1 Emp1 Endod1
Endou Epb41l4b Epx Evpl F13a1 F2r Fabp5 Fads3 Fam185a Far2 Fcgr2b Flnb Foxred2 Fut7 Galnt6 Gata2 Gem Gfi1b Gm42674 Gm6750 Gm9797 Gng12 Gnl3 Gpd1 Gria3
Gucy2e Gypc Hao1 Hcar2 Hdc Heg1 Hgsnat Hip1r Hnf4a Homer2 Hyou1 Iffo1 Ifitm1 Igf2r Il12a Il17ra Il1rl1 Il21r Il7r Itga2b Itga9 Itgal Jag2 Kcnj11 Kit
Klhl5 L1cam Lipg Lpar2 Lrg1 Lrp8 Ly6a Ly6a2 Ly6c2 Lyar Map3k5 Marveld2 Mcpt8 Mettl16 Mmp13 Mmp8 Mogs Mpo Mrc1 Ms4a2 Ms4a3 Mtap Muc13 Mxd1 Myh15
Myo1e Nat10 Nat8l Ndufaf4 Niban2 Nlgn2 Nog Nol10 Nolc1 Tec Nrp2 Nt5c3 Nt5dc2 Nt5e Olfm1 Olfm4 Olfml2b Osbpl3 Osbpl5 Oxct1 Paox Parp8 Pdpn Perp Plec
Plk3 Plscr3 Prg2 Prkd2 Ptger3 Ptgir Ptpn13 Pxylp1 Tns1 Rab11fip5 Raet1e Ramp1 Rapgef3 Rarg Rasgef1b Rcor2 Rtn4r Rxra Schip1 Scin Selenbp2 Serpinb10 Serpinb1a Serpinb2 Sh2d5
Shmt1 Sipa1l1 Sirpb1c Sirt3 Slc13a3 Slc22a3 Slc45a3 Slc6a4 Slc7a11 Slc7a5 Lat2 Slco3a1 Slco4a1 Slpi Smim3 Smpd3 Spn Spns2 Spns3 Srpk1 Ssh3 Stac2 Steap3 Sun2 Tax1bp1
Tbc1d2b Tcf7 Tespa1 Tfcp2l1 Tgfbi Thy1 Tiam1 Timp2 Tjp1 Tlr2 Tmem156 Tmem171 Tmem237 Tmem40 Tmx4 Tnfsf14 Traf4 Tslp Usp36 Vamp5 Vcam1 Xpc Xylt1 Zbtb16 Zcchc4
